Determination Lef1 Tanscriptome Differentiating GSE73083 1
Mus musculus, Enrichr library RNAseq Automatic GEO Signatures Mouse

Study: GSE73083
Set type: genes differentially expressed between conditions of a GEO RNA-seq study

Up-regulated or higher (250):
4930447C04Rik Abi2 Acsl4 Adam10 AF529169 Akap19 Alg10 Ammecr1 Arhgap21 Arhgap5 Arid4b Ark2n Arl5b Arrdc3 Atad5 Atp11c Atp13a3 Atp1b1 Atrx B230219D22Rik BC030336 Bicd1 Bpnt2 Brwd3 Btbd17
Caps2 Carnmt1 Cbfb Cbll1 Cdc73 Cdk17 Chic1 Chm Chml Cmah Cpeb4 Cpsf6 Creb1 Cxadr Cyp24a1 Dcaf12l1 Ddah1 Ddx3y Ddx6 Dennd1b Dennd6a Dipk2a Dmd Dmxl1 Dpysl3
Dr1 Dsc2 Dzip3 Edem3 Eea1 Eeig2 Eif5a2 Ephb1 Erbin Evi5 Exoc5 Fam169a Fam199x Far1 Far2 Fbxo30 Fcho2 Fgf4 Fgfr2 Fmr1 Fndc3a Fnip1 Fnip2 Foxp1 G2e3
G3bp2 Gabpa Gdpd2 Gm11847 GM15662 Gm2026 Gm38393 Gm42785 Gm6882 Gnl3l Gpd2 Gulp1 Hdac9 Hif1a Hipk3 Homer1 Hycc2 Igfbp5 Irs4 Itga6 Itgb8 Jade1 Kbtbd11 Kbtbd7 Kcnc2
Kcnh8 Kctd12 Kif5b Kitl Klhl24 Klhl9 Kpna4 Larp4 Lars2 Lemd3 Lims1 Lin54 Lpar4 Lrch2 Lrrc58 Lrrn1 Lypla1 Marchf6 Marchf7 Mbtd1 Med13 Mfap3l Mib1 Mier1 Mier3
Mob1b Mtdh Mtpn Mtrnr2l7 Mybl1 Mzt1 N4bp2 Naa30 Naa50 Nabp1 Nadk2 Nhs Npy1r Nufip2 Lnpk Osbpl8 Otud4 Pabir2 Pank3 Pax6 Pbrm1 Pcmtd1 Pde3b Pgap1 Pggt1b
Phf6 Phip Pik3c2a Pkn2 Ppip5k2 Ppp1cb Ppp3ca Ppp3cb Prrg4 Ptch1 Pten Ptpn4 Ptprg Qki Qser1 Rasef Rc3h2 Rfx3 Ro60 Rock1 Rsbn1 Rsbn1l Samtor Scai Sec24a
Sh3bgrl Sirt1 Six3 Skida1 Skil Slc12a2 Slc25a24 Slc35d3 Slc39a14 Slc4a7 Slf2 Slmap Socs4 Sox2 Sp3 Sp4 Spon1 Spty2d1 St6gal2 Stxbp6 Styx-ps Syt11 Tab3 Taok1 Tet1
Tgfbr1 Thoc2 Tjp1 Tle4 Tmed5 Tmem47 Tmx3 Tnfsf11 Tnpo1 Togaram1 Trim2 Trim23 Trim33 Trim71 Trp53inp1 Tspan12 Txnip Uba6 Ube3a Uhrf2 Usp45 Usp53 Vcan Vcpip1 Washc4
Xiap Yes1 Ythdf3 Yy2 Zbtb11 Zbtb33 Zbtb41 Zbtb6 Zdbf2 Zfp1009 Zfp26 Zfp266 Zfp281 Zfp367 Zfp518a Zfp534 Zfp758 Zfp808 Zfp979 Zfp981 Zfx Zic5 Zik1 Znf41-ps Zswim6

Down-regulated or lower (250):
A430005L14Rik, Acta2, Adarb2, Agpat3, Alkbh2, Alox15, Anxa3, Anxa5, Ap2s1, Ap3b2, Atox1, Atp5mc1, Axin2, Bmp7, Bst2, Btla, C1qtnf12, Cabp7, Ccdc107, Ccn2, Cd40, Cda, Cdc42ep5, Chst15, Cmtm7,
Cnn2, Col23a1, Comtd1, Copz2, Cox17, Cpe, Cripto, Crym, Cx3cl1, D8Ertd738e, Dgcr6, Dhrs3, Dkk1, Dkk4, Dmtn, Dusp14, Ebp, Echdc2, Eddm13, Efemp1, Eif4ebp1, Elob, Eno3, Eomes, Epha1,
Epha2, Ethe1, Etv4, Evx1, Fah, Fam110d, Fgf8, Fgfbp1, Foxb1, Frem2, Fst, Ftl1-ps2, Ftl2-ps, Fuom, Fyb1, Fzd10, Fzd9, Gbp2, Gbp2b, Gbp3, Gchfr, Glrx, Gm10108, Gm10146, Gm10443,
Gm10709, Gm11478, Gm12338, Gm12537, Gm12918, Gm14303, Gm15452, Gm15710, Gm15793, Gm2174, Gm21988, Gm4322, Gm7666, Gm8203, Gm8730, Gm9761, Gm9790, Gm9843, Gpx4, Grcc10, Grm6, Gsc, H2-K1, H2ac13, H2ac8,
H3c3, Hcfc1r1, Hes1, Hprt1, Igfbp3, Igtp, Irf1, Irgm1, Ism2, Itgb5, Khk, Kirrel2, Krt19, Krtcap2, Larp7-ps, Lef1, Lefty1, Lefty2, Lgals3, Lhpp, Ltb, Lurap1l, Mab21l2, Mab21l4, Map3k15,
Mcrip2, Med29, Metrn, Mid1ip1, Minar2, Mmp9, Mogat2, Mpst, Mrpl23-ps1, Mrpl51, Mrpl52, Mrpl54, Mrps12, Mt2, Mydgf, Nanog, Ndufa11, Ndufa13, Ndufa2, Ndufb7, Ndufs7, Nefl, Nefm, Nenf, Ngfr,
Nkd1, Nkx1-2, Nodal, Npm3, Nrarp, Nrcam, Nt5e, Nthl1, Nudt18, Oas1a, Oasl2, Orai1, Parp10, Pcsk2, Pde10a, Pde2a, Pdgfa, Pdgfrl, Pgls, Pik3ip1, Pink1, Pitx2, Pkdcc, Plaat3, Plk5,
Pllp, Pmepa1, Pmvk, Pnpla3, Polr2i, Polr2l, Ppdpf, Ppp4r4, Prxl2b, Psenen-ps, Psmb10, Psmb8, Psme1, Psme2, Ptrh1, Pxdc1, Pycr2, Rab38, Rerg, Rex1bd, Ror2, Rpl10-ps1, Rpl36, Rpp21, Rpp25l,
Rps29, Rras, Rtl8b, Rtl8c, Runx3, Sall3, Tdh, Sfn, Sp5, Sgip1, Shf, Sin3b, Slc22a3, Slc29a1, Sox15, Sp8, Syne4, Syngr2, T, Tagln, Taok3, Tapbp, Tcea3, Tdgf1-ps1, Tgfb1i1,
Thap3, Tmem120a, Tmem176b, Tmem200a, Tmem205, Tmem63a, Tnfrsf19, Tor2a, Tpd52l1, Trh, Trim67, Tst, Tubb6, Uqcc6, Uqcr11, Usp50, Vstm2b, Wfdc2, Wnt11, Wnt3, Wnt5b, Wnt8a, Zfp593, Zmat5, Zyx
